Organism: Homo sapiens
Source: Enrichr library LINCS L1000 Chem Pert
Set type: genes differentially expressed after treatment with a drug or compound
Resource: https://clue.io/

Up-regulated or higher (25):
- AAK1 (AP2 associated kinase 1)
- ACTB (actin beta)
- ADCK2 (aarF domain containing kinase 2)
- AP1M2 (adaptor related protein complex 1 subunit mu 2)
- APBB2 (amyloid beta precursor protein binding family B member 2)
- ARPP19 (cAMP regulated phosphoprotein 19)
- B9D2 (B9 domain containing 2)
- CASP10 (caspase 10)
- CD55 (CD55 molecule (Cromer blood group))
- CD80 (CD80 molecule)
- ESRRA (estrogen related receptor alpha)
- GM2A (ganglioside GM2 activator)
- H3C11 (H3 clustered histone 11)
- HLF (HLF transcription factor, PAR bZIP family member)
- HLTF (helicase like transcription factor)
- LILRB3 (leukocyte immunoglobulin like receptor B3)
- LYN (LYN proto-oncogene, Src family tyrosine kinase)
- NTRK2 (neurotrophic receptor tyrosine kinase 2)
- NUP133 (nucleoporin 133)
- PIP4K2B (phosphatidylinositol-5-phosphate 4-kinase type 2 beta)
- RPL23AP7 (ribosomal protein L23a pseudogene 7)
- RPP38 (ribonuclease P/MRP subunit p38)
- SLC25A16 (solute carrier family 25 member 16)
- TLR4 (toll like receptor 4)
- UBE3B (ubiquitin protein ligase E3B)

Down-regulated or lower (42):
- ADRA1A (adrenoceptor alpha 1A)
- ARHGEF18 (Rho/Rac guanine nucleotide exchange factor 18)
- ARID4B (AT-rich interaction domain 4B)
- ASRGL1 (asparaginase and isoaspartyl peptidase 1)
- ATP2C1 (ATPase secretory pathway Ca2+ transporting 1)
- COPS7B (COP9 signalosome subunit 7B)
- COPS8 (COP9 signalosome subunit 8)
- DBH (dopamine beta-hydroxylase)
- DDX31 (DEAD-box helicase 31)
- ERLIN1 (ER lipid raft associated 1)
- ESR1 (estrogen receptor 1)
- FAM234B (family with sequence similarity 234 member B)
- GNG5 (G protein subunit gamma 5)
- IL16 (interleukin 16)
- INO80B (INO80 complex subunit B)
- KAT7 (lysine acetyltransferase 7)
- KCNK15 (potassium two pore domain channel subfamily K member 15)
- KHDRBS3 (KH RNA binding domain containing, signal transduction associated 3)
- KLF2 (KLF transcription factor 2)
- KLF9 (KLF transcription factor 9)
- KRT31 (keratin 31)
- LHCGR (luteinizing hormone/choriogonadotropin receptor)
- LONRF3 (LON peptidase N-terminal domain and ring finger 3)
- MAGOHB (mago homolog B, exon junction complex subunit)
- MAP2K3 (mitogen-activated protein kinase kinase 3)
- MAPRE3 (microtubule associated protein RP/EB family member 3)
- NPHP4 (nephrocystin 4)
- NRSN2 (neurensin 2)
- NRTN (neurturin)
- PCMT1 (protein-L-isoaspartate (D-aspartate) O-methyltransferase)
- PLPBP (pyridoxal phosphate binding protein)
- PODXL (podocalyxin like)
- PPP1R14B (protein phosphatase 1 regulatory inhibitor subunit 14B)
- PRR14L (proline rich 14 like)
- PRY (PTPN13 like Y-linked)
- RFPL2 (ret finger protein like 2)
- RFX1 (regulatory factor X1)
- SLC38A6 (solute carrier family 38 member 6)
- SPPL2B (signal peptide peptidase like 2B)
- SQLE (squalene epoxidase)
- TAX1BP1 (Tax1 binding protein 1)
- TXNRD1 (thioredoxin reductase 1)

Set: CPD001 MCF7 6H-isoxsuprine hydrochloride-10.0
